Organism: Homo sapiens
Source: Enrichr library LINCS L1000 Chem Pert
Set type: genes differentially expressed after treatment with a drug or compound
Resource: https://clue.io/

Up-regulated or higher (99):
AAGAB AAK1 ACAA2 ACO2 ADAR ADD3 ADH5 ADRA2B AK2 ALDH1L1 ALG12 ALG8 AP1S1 APMAP APOBEC3A APOE ARHGAP19 ATF1 ATP2B1 ATXN2L BBIP1 BCL7C BHLHE40 CA3 CA4
CADM4 CAPRIN1 CASKIN2 CCDC144A CCND2 CD47 CDC14B CLCNKB CLEC4A CLN5 CPD CRTC3 CRY2 DBI DMWD DNMT1 DPT DTNA EI24 ENPP1 ENTREP3 ETV2 GAPDH GATA2 GINS2
GNL3L GRIK1 GRK6 GTPBP8 HDAC6 HLA-DRA HNRNPH3 HTR5A ICAM2 IDH3A IDUA IL17RC IMP4 IPO7 ITGA7 ITGB1BP1 ITPR1 JPT2 KCNK5 KDM4A KIF22 L1CAM LEPR LINC00472 NEU2
NOS3 NPHP4 NPRL3 P2RY14 P2RY2 PAX4 PI3 PLCE1 PPARG PRMT8 PUS7L RBCK1 REEP5 SEC63 SMAD3 TBC1D1 TCF21 TJAP1 TXNRD1 UGT8 VPS26C WFDC8 WSB1 ZNF148

Down-regulated or lower (67):
- ADAM5 (ADAM metallopeptidase domain 5 (pseudogene))
- ADCY2 (adenylate cyclase 2)
- ADSS2 (adenylosuccinate synthase 2)
- ALOX12 (arachidonate 12-lipoxygenase, 12S type)
- AMH (anti-Mullerian hormone)
- AMT (aminomethyltransferase)
- AMZ2 (archaelysin family metallopeptidase 2)
- ANKRD36BP2 (ankyrin repeat domain 36B pseudogene 2)
- ARHGAP25 (Rho GTPase activating protein 25)
- ARID4B (AT-rich interaction domain 4B)
- ASB1 (ankyrin repeat and SOCS box containing 1)
- ATP4A (ATPase H+/K+ transporting subunit alpha)
- ATP6V0A2 (ATPase H+ transporting V0 subunit a2)
- ATP8B4 (ATPase phospholipid transporting 8B4 (putative))
- ATPAF2 (ATP synthase mitochondrial F1 complex assembly factor 2)
- BMP1 (bone morphogenetic protein 1)
- BTC (betacellulin)
- CALML5 (calmodulin like 5)
- CASP3 (caspase 3)
- CD79B (CD79b molecule)
- CD86 (CD86 molecule)
- CDH4 (cadherin 4)
- CDK5RAP3 (CDK5 regulatory subunit associated protein 3)
- CHD7 (chromodomain helicase DNA binding protein 7)
- CHD9 (chromodomain helicase DNA binding protein 9)
- CHI3L1 (chitinase 3 like 1)
- CNTNAP1 (contactin associated protein 1)
- COASY (Coenzyme A synthase)
- DAXX (death domain associated protein)
- DDOST (dolichyl-diphosphooligosaccharide--protein glycosyltransferase non-catalytic subunit)
- DDR1 (discoidin domain receptor tyrosine kinase 1)
- DDX19A (DEAD-box helicase 19A)
- DEGS1 (delta 4-desaturase, sphingolipid 1)
- DEPDC5 (DEP domain containing 5, GATOR1 subcomplex subunit)
- DICER1 (dicer 1, ribonuclease III)
- DSG2 (desmoglein 2)
- DUSP3 (dual specificity phosphatase 3)
- DYRK1B (dual specificity tyrosine phosphorylation regulated kinase 1B)
- EED (embryonic ectoderm development)
- EIF4E2 (eukaryotic translation initiation factor 4E family member 2)
- EIF4EBP1 (eukaryotic translation initiation factor 4E binding protein 1)
- ESRRA (estrogen related receptor alpha)
- ESS2 (ess-2 spliceosome associated protein)
- FAM215A (family with sequence similarity 215 member A)
- FBN1 (fibrillin 1)
- FERMT2 (FERM domain containing kindlin 2)
- FOLH1 (folate hydrolase 1)
- FOXG1 (forkhead box G1)
- GDI2 (GDP dissociation inhibitor 2)
- GFI1B (growth factor independent 1B transcriptional repressor)
- GMIP (GEM interacting protein)
- GTPBP4 (GTP binding protein 4)
- GUCY1A2 (guanylate cyclase 1 soluble subunit alpha 2)
- HEG1 (heart development protein with EGF like domains 1)
- HIKESHI (heat shock protein nuclear import factor hikeshi)
- HLA-DMA (major histocompatibility complex, class II, DM alpha)
- HMGCR (3-hydroxy-3-methylglutaryl-CoA reductase)
- JMJD6 (jumonji domain containing 6, arginine demethylase and lysine hydroxylase)
- LSR (lipolysis stimulated lipoprotein receptor)
- P4HTM (prolyl 4-hydroxylase, transmembrane)
- QTMAN (queuosine-tRNA mannosyltransferase)
- SH3BP5 (SH3 domain binding protein 5)
- STAT5B (signal transducer and activator of transcription 5B)
- TIMM17B (translocase of inner mitochondrial membrane 17B)
- TPD52L2 (TPD52 like 2)
- TRIM2 (tripartite motif containing 2)
- YJU2 (YJU2 splicing factor homolog)

Gene list: CPC014 PC3 24H-cc-100-10.0
